# CPC011 VCAP 6H-maprotiline hydrochloride-10.0

Organism: Homo sapiens
Source: Enrichr library LINCS L1000 Chem Pert
Set type: genes differentially expressed after treatment with a drug or compound
Resource: https://clue.io/

Up-regulated or higher (36):
ALOX5AP, ANKRA2, ARF6, ARHGAP28, ATP2B1, AVEN, BATF, CA12, CACYBP, CBFA2T2, CD164, CDC14B, CDK2, CFAP45, CHRDL1, CIZ1, CLCN7, CLPX, CLTA, COPS7B, DDX4, DNAJC9, DSG2, ENPP1, GFAP,
GMNN, GNB5, GPR12, HLA-DRA, LILRB3, MSH6, NAXD, NOTCH1, PKLR, TAF4, TMEM230

Down-regulated or lower (8):
GDI2, ZXDB, ZXDC, DHX29, EIF4E2, WASHC3, HEMK1, CHRNA2
